# CRCGN015_MCF10A.WT.HP_24H:C07

Organism: Homo sapiens
Source: Harmonizome dataset Carcinogenome Chemical Perturbation Carcinogenicity Signatures
Set type: small molecule perturbation
Association: gene-small molecule perturbation associations by differential expression of gene following small molecule perturbation
Measurement: gene expression by L1000 assay

15-delta-prostaglandin-j2 2.0 um perturbation at 24 h in MCF10A.WT.HP (Carcinogenome)

Increased expression (1000):
WIF1, HMOX1, ABHD4, WFS1, MLLT11, PSMD2, SQSTM1, CHIC2, DUSP14, PHKG2, GLRX, RELB, TICAM1, PLA2G15, RAP1GAP, ALAS1, OXSR1, LRP10, TXNRD1, ATF3, TMEM50A, ARHGEF2, HBA1, KLHL21, TMEM127,
TUFT1, GABARAPL1, TP53BP2, DNAJB2, RALA, LIN37, PTPN1, EMC3, STX5, CXCL2, MACO1, TNIP1, LGI2, PPARG, MTCH1, PTGS2, UBQLN2, NCF2, COL11A1, STK10, ATG2A, STX4, YPEL5, ARID5A, KLC3,
NABP1, NHLH1, MAP1LC3B, ITGAV, PSG2, TNFAIP8L2-SCNM1, YIPF1, BSDC1, MYL9, LSR, ATOSB, ABL2, HSPA1A, ULK1, KDM6B, TNFAIP1, GPATCH2L, SLC7A2, GDI1, MSX2, TERF2IP, LARP6, ITFG1, CRELD1, ZC3H12A,
ZNF586, KIAA1614, B4GALNT1, PXDC1, WBP1L, SLC9A5, AP1G1, WDTC1, NECAP2, SLC2A6, GDAP2, PMAIP1, PGPEP1, RNF25, IGF2R, NUCB2, GNL1, OS9, PLEKHO2, GOLGB1, OSGIN1, FKBP14, WNT11, LGALS8, DDA1,
CD55, PAF1, ALOXE3, RRAGC, PPME1, HSPA1B, IST1, TIMP2, EGF, WRNIP1, OFD1, KIF26B, KIAA0319, KCTD5, ASCL3, ARMCX3, PRH1-TAS2R14, STAP2, TBX3, GPR12, KRTAP5-3, DLX2, LILRB5, ABCG1, GRN,
TOX3, PPP2R5B, NPC1L1, VGLL4, PCDHGB5, AGPAT4, PI4K2A, GFPT1, SMIM40, MIER2, IL23A, CSRNP2, RNF122, CAMTA2, PSEN1, DNAI4, FLRT1, CX3CL1, PPP1R15A, RABEP2, DRD1, DNAJC3, DNAH2, TMEM212, IGHMBP2,
PLEKHS1, ATG101, TNN, DFFA, RUNX1, ART4, CIRSR, RFX3, EMSY, CALCOCO1, CYP19A1, RND1, LTK, PTGIR, KATNIP, EFR3B, TEC, INHBE, WWC2, CYTH2, ITPKC, ULBP1, ZNF222, DAPP1, MYH9,
ARHGEF40, PRAMEF10, ADAMTS9, GLP2R, RTN4, TAS2R1, PCDHGA9, IP6K1, RAB11FIP5, RGS2, PSG7, TRIM62, GPC1, SPSB1, OSBPL2, ITSN2, ITGA5, OR10H3, PRAMEF13, LEP, NECAB2, ELL, TAC3, PLEKHM2, CYB5R1,
CTNS, NIT1, TCP10L, POLD4, RUBCN, TMEM40, MC5R, MATN1, GRM6, WIPI1, RAB30, COQ10B, ELF5, DLGAP4, ADAM21, CADM1, CDPF1, MTMR14, SLC25A14, SLC12A3, IFT54, LYPD3, RAB4B, PLEKHF1, KRTAP2-3,
TNFSF18, ZNF136, GORASP2, CSF2, RGS16, RRP12, GALNS, RBP4, MMP1, TTPA, FGF20, NECTIN2, JHY, MCOLN1, KLHL18, MMP27, SPIN2A, CA6, FCHO1, ADAMTS6, TRIM49D2, ZNF235, CYP11B2, RCE1, SPI1,
P3H1, UNKL, LRRC8E, PDCD1LG2, ADAMTSL4, ZFAND3, PSG3, SEPTIN5, TNFSF15, RPA4, RASL11B, TMBIM1, INPPL1, NCR2, PPARD, AOC2, XIAP, FAH, SRP14, PEX16, GSDMB, ZNF821, PDE1B, ABCC1, ADAP2,
RMC1, SEMA6C, NHERF4, CYSLTR2, CARS1, MYF5, KCNK1, PAPPA2, EBI3, GNAT2, ZC4H2, SYNRG, ERVMER34-1, CHRNG, FAAP24, IL33R, CLDN14, MOSPD1, EFCAB6, EPAS1, GHRH, AICDA, DAB2, NDEL1, PRSS22,
OR7C2, LOC128125814, CABP5, UBXN1, H2BC21, PROZ, GNGT2, FKBP6, PF4V1, UVRAG, KCNJ10, ARPIN-AP3S2, LINC02854, MC2R, CNNM2, PIP5K1C, TNFRSF11A, FBN2, STUM, OR12D3, TRPV5, CCDC9, SCN9A, RAB9A, SLC9A1,
ULBP2, ADAMTS5, CLCNKB, RAP1B, AKAP17A, UBQLN3, TMPRSS5, ATP6V1E1, EPHB1, PCDHB8, SLC6A9, SLCO3A1, AIFM2, HECTD3, HAO1, FBXW10B, LHFPL2, IL4R, IKZF3, MAGEL2, OTUD7B, PACS1, PACC1, IL25, KIFC3,
INSR, ACKR5, GTPBP2, SGTA, NFE2L1, ARID3B, MARK4, ARHGAP25, SLC16A2, OR1A1, OPRK1, USP29, CST8, GRAP2, WHR1, CCNJL, NR1I3, GADD45B, RING1, ANKRD55, GID4, SLC28A3, PDE10A, OR2C1, TRIB1,
BTNL2, HSD3B2, AIPL1, CCPG1, KLHL24, STON1-GTF2A1L, TAS2R16, HHLA1, DRD5, WIPI2, PBXIP1, BCAS4, IL1RAPL2, HPSE, ERO1B, QPCTL, USP11, COLEC10, SLC30A3, CHRM2, KRT83, PERP, MMP25, UGT2B10, C6orf89,
MAPK7, LTA, ATG4A, CRYGB, TFIP11, CLN8, EGFL6, TESK1, MID2, OLAH, TMEM143, LUZP4, PCDHA10, WDR44, NPC1, RPS6KA6, ALX3, ST3GAL1, FASLG, GRB7, VNN1, CRYBA4, GP9, PDZD7, PLEKHO1,
DAPK3, HYOU1, OXT, GRIN2A, GPD1, TERT, RTN2, SEMA7A, RRH, FSCN2, SMR3A, OTC, IL26, GPR137, UST, ACKR3, OR10J1, BCAS1, PSEN2, SIRT2, BTRC, DGKB, OR2S2, FIG4, EIF2AK3,
NXPH4, FGF3, NGRN, RHOG, NR5A1, FSTL4, RELA, NUPR1, FICD, TNFRSF10D, DRAP1, CYP27B1, SIM1, TMEM35A, HAO2, SCGB2A2, PSG5, PTGDR2, GPR45, DNAI1, ADAM29, NEU2, OR1D2, SPRING1, CYP4F11,
IFNA21, PCYT1A, ARMCX5-GPRASP2, TAAR2, LMBR1L, PODNL1, TRAFD1, NPHP1, VSIG2, CSRP1, ARHGEF18, NAA60, PSG6, TWF2, WDR26, ZNF426, IRF6, CPLX3, ANKRD44, CREB3L4, N4BP3, NAA11, SREK1IP1, TAS2R8, SSTR3,
LMF1, CST5, DLX5, ZBTB43, ANXA9, TUT1, KDM5C, SLC29A3, INSL6, SELE, TAAR5, ZNF548, DIAPH3, LCOR, RNF103, LOC127933115, EXOC6B, ZNF345, DTX3, PALM, MTMR10, RIPPLY3, H2AC19, MMP19, ONECUT1,
PRKN, ZNF257, PYHIN1, SLC19A3, EN1, GARRE1, AJAP1, LRRC49, AMOTL2, HECW1, NFKBIB, WASHC5, GAREM1, KRT23, ADAMTS12, ADAMTS8, CAB39L, FAABTP, ADGB, BRMS1L, CYLD, FFAR3, COL9A2, BTG4, QSOX1,
SAGE1, CLDN17, TEK, CHST1, CRX, PANX1, LRRC32, HIVEP3, LOC107985101, PCYT1B, CCDC144A, PSG4, PRSS50, LMAN2L, JUND, APOL1, IQSEC2, ZNF415, IER3, DKKL1, MAN2B1, PHF21A, ZNF471, IFNW1, OR1G1,
OR3A3, HGD, HPSE2, IFNA5, ACP2, PDE1C, N4BP1, CCDC30, KCND1, SPANXB1, ARHGEF5, ENTREP2, BNIP3L, ISG20, CACNA1B, SDC4, PLAAT3, MAFG, PLA2R1, CLCN4, NEUROG3, TBX4, PDGFRA, IRGQ, IKBKG,
ICAM5, SEMA3E, IFNA7, MATN3, SMIM10L1, PVRIG, PLA2G2F, CRYBB1, PEX5L, FSHR, BCO1, DOT1L, CACNA1C, CANT1, GDPD3, CFAP46, MAP3K11, ZNF550, CRELD2, TMEM184C, ATG13, KIF3B, HDAC5, SERTAD3, KCTD17,
FBXL18, SLC7A4, SCPEP1, EML1, GPR32, PI4KB, TNF, DNAH17, LOC114841035, PTHLH, YIPF3, EDC3, CHAC1, KCNJ5, GPR50, DUSP8, EHD1, ESS2, MAPKBP1, COL2A1, DNAJC28, POMT2, DIPK2B, LY6G6C, TAS2R3,
MYO5A, MSRA, FGF16, PSPN, MAP3K20, BRAF, SERPINB8, ARID3A, KLHL4, TRPV4, KCNIP2, ZFR2, SEMA3D, DOCK5, ARID5B, P4HA2, DNAJB9, SLC31A2, ACVR1, UBE2L6, PSMC4, DOK7, CLCNKA, TMC7, TCP11,
AGAP2, CERK, THRB, ARHGEF28, ADAM12, CDON, DNMT3A, KCMF1, PHTF1, GCM1, EMX1, IFT70A, CTAGE1, SPATA2L, PCDHGA11, MOG, RETN, B3GALT5, GBX2, SLC2A4, THPO, ITIH1, ATP7A, ELF4, RDH16,
PHF1, GP6, EFNB3, PPP1R13B, GJB4, KRT12, CIAO3, BMP6, GRM3, AMN, PTGER1, ZNF682, VEZT, VSIG10, ARPP21, ZNF112, KIR2DS2, ACTL8, SUGP1, PKDREJ, EXO5, H2BC14, ABCF3, CTSA, AKR1C4,
LRFN3, LPO, CDC34, SPINT1, POFUT2, REM1, SAMD4B, FABP2, HTR2C, SIGLEC6, ZNF701, CLEC4M, PRKAA2, RAB6B, YIF1B, UFD1, CCDC87, P2RX2, NDOR1, KISS1, KIR2DS4, NFATC4, GRIK3, EMC7, OR10H1,
ATPAF2, PLEKHM1, IL11, H1-5, TOM1, VNN2, BMP2, RAPGEF2, IL1R1, MAGEA9B, H2BC3, UNC13A, SLC12A5, GCC1, ZNG1A, SMR3B, SART1, GPR137B, RASL10A, OSBP, LGALS13, KCNA1, ZCCHC2, GRIK4, RNF39,
NANOS2, DNAJC6, PTPN21, SLC25A20, TSNAXIP1, ZNF764, DOC2B, ITGA1, SYT13, RUNX1T1, COL11A2, MEF2D, GRIN2B, CMKLR2, ADARB2, CNMD, MAPRE2, NTN3, ERBB4, ADM, ZRSR2, GFRA4, LIMS1, NEDD4L, AMELX,
COL9A1, TULP2, FURIN, OR1D4, SLC26A4, OR2B2, GBA1, CPTP, NSUN7, SRY, CTC1, HCN2, DNAH6, ZC2HC1C, PLGLB2, SLC38A4, IL18BP, PRLH, SYT5, C4BPA, IKBKE, IL36RN, SLC35F5, SMPD1, DMRT1,
TPST2, CNTN2, ZSWIM8, BPGM, S1PR2, NOCT, FGF6, INHBC, KRT33B, CACFD1, INSRR, MASP2, GRM5, SLC35B1, ZNF507, AFF2, HLX, SPMAP2, ZNF423, CHPF2, LPA, VPS8, COLQ, MAFF, GCNT4,
SRCAP, PLA2G4C, HTR1D, VAT1, DCSTAMP, TRPV6, TNFRSF9, SCN11A, DGKE, CD200R1, CNGB1, KIR3DL1, GK2, GAGE1, RFPL3, MOCS1, PLCG2, ZFP69B, MMP7, NAA40, CNKSR2, RGS6, MFAP2, DCHS1, CNTNAP3B,
USP47, B3GALT4, SLC6A5, PLEKHG6, ANGPTL3, G6PC2, MEGF6, INO80B, H2BC17, HABP2, RDH8, IFNA16, TBX6, TRAF6, TTLL7, FAM204A, OSER1, OPRD1, FRMPD4, TRIM15, VAMP1, TSPY2, SOX1, HCCS, TCP11L1,
ZNF221, F2RL2, HYAL4, TMEM8B, FBLN2, TREML2, C5AR2, GNAT1, UBXN7, CRIM1, HRH4, SUPT5H, ABHD8, DMPK, PCDHA6, KRT85, VN1R1, TIGD6, GUCY2F, SNAPC4, F11R, GRIP2, RNLS, IDS, NPBWR2,
SEC14L5, DZANK1, ATG4B, TUBAL3, LOC100996750, VPS50, KRT3, ARHGEF7, DCC, KRTAP9-9, CCDC28A, BMP15, UBR4, ABCD1, ARG2, STXBP5L, BCORL1, ICAM1, TTC21B, PICK1, LRRC41, VGLL1, ACAN, NMBR, MMAB,
SYNPO2, ZNF778, OR7A10, KERA, AQP6, MAU2, ENPP1, CDSN, HTR6, LMTK2, KRTAP1-3, NHERF2, LMX1B, IMPG1, FETUB, LTB, ZNF492, SSUH2, CCT8L2, GMIP, FGF4, KRT32, JUN, IFRD1, HTR2A,
RGS3, PCDH11X, PAOX, MLNR, TMEM59, CHST4, CD2BP2, MICU1, ARHGEF15, TLL2, HCN4, CHD6, EPB41L5, CYP26A1, CYP7B1, CHRM5, OBP2A, KCNJ14, ZNF254, BTN2A1, ADRB2, CIBAR1, RAVER2, PAX4, MAP3K7CL

Decreased expression (1000):
PCNA, CDC20, TIMM9, UBE2C, FABP5, CCNB2, MYC, CCNA2, CDC25B, THAP11, DCK, STMN1, POLE2, DDIT4, CDK1, CD320, PAFAH1B3, PLK1, TSEN2, SUV39H1, DLGAP5, PSMG1, MAD2L1, MCM3, MRPS7,
EZH2, RPIA, KIF14, IARS2, CDK4, NUP85, UQCR10, TOP2A, MRPL58, KIF20A, PSRC1, C1QBP, PYGL, MRPL12, LBR, HMMR, BIRC5, SDHB, ASPM, C2CD5, CD81, PARP2, NLRP4, LDHD, CENPA,
OXA1L, GALE, AURKA, LSM2, PBK, TARBP1, TP53, HADH, IMPDH2, ACOD1, VRK1, CDKN3, SYPL1, PAXIP1, SPDL1, GLOD4, PRC1, RPA3, RFC2, TACC3, PDSS1, SNRPE, EXOSC8, PUS7, SDHAF3,
NCAPG2, ABCE1, TPX2, CDCA3, TMEM168, ASCC3, CSE1L, MRPL16, GTPBP8, NUSAP1, NUP205, TCERG1, CDCA4, DBF4, RFC3, SIGMAR1, PRPF4, MRPS16, PMS1, RPL39L, ASF1B, MPHOSPH9, SH3D19, SESN1, DET1,
FAM216A, PRKDC, OXLD1, NUP133, CCNB1, SPPL2A, TMEM109, MRPS2, NOLC1, CYCS, MRPL42, G3BP1, MRPS33, PTTG1, UCHL5, SSBP1, TEX10, LAGE3, RACGAP1, FBXO5, TDP1, XPO1, MCM7, CENPU, NUP37,
RAN, MELK, ARPC1A, FEN1, NEIL3, HMGB1, NIPSNAP1, TMPO, NPM3, GCSH, HNRNPF, OIP5, BZW2, OXCT1, CETN3, FANCI, TTK, AKR7A2, HAUS4, CKAP2, LSM4, DUT, CBX3, SUPT16H, KIF11,
COQ2, COG2, RUVBL1, DDB2, TRMT5, GTF2A2, WDR43, ANAPC1, MRPL3, HJURP, SLC37A4, TRIP13, ALG6, UBR7, JPT1, FIS1, ESD, NCAPH, SRSF2, DTYMK, ZDHHC6, RMI1, MCM6, APPL1, POLA1,
WDR12, PCBD1, S100A4, NDC1, SNUPN, ITGB3BP, LRIG1, GEMIN2, ELOVL6, CHMP4B, RNPS1, ANP32B, SRSF7, PGM1, PA2G4, LYSET, TIPIN, MIS18A, NHP2, SLIRP, IARS1, IFITM3, MTIF2, DUS1L, DHFR,
B4GAT1, RFC4, NOP16, DEPDC1, GINS2, DTL, MTHFD1, STOML2, BORA, PUS1, ALDOC, KIF23, GGCT, LSM6, NUCKS1, GEMIN4, POLE3, PPA2, LSM5, NOL11, ERAP2, SNRPF, RRM1, PSIP1, HLTF,
TMX1, KIF15, FKBP5, SUCLG2, NDUFA7, COMMD10, PPP1R8, CDC45, PAGR1, NEK2, AKAP11, MRFAP1L1, HMGB2, PPIC, USP1, HOXA5, NUDT6, EBNA1BP2, AMDHD2, PSME1, FKBP3, FN3KRP, SLC25A40, CASC3, NIPSNAP2,
FASTKD3, CCNF, KIF4A, ARHGAP19, MRPL23, IFITM2, PYCR1, CEP55, APEX1, GINS1, PUM2, POT1, DARS2, STX10, MEPCE, ACYP1, CDC7, U2SURP, ZFAND1, GPHN, ERCC6L, RNPEP, EIF4E, SNRPA, SERBP1,
NARS2, MRPL17, DNPH1, CKS2, YEATS4, OSGEPL1, SMC4, SRSF3, POLA2, HDAC2, LMNB1, ADNP, NME4, NOL8, NUP107, PTGES3, CENPS-CORT, CENPX, PCLAF, PTCD3, LSM8, DNAAF2, TASOR, NFYB, NAT10,
OXSM, BOLA1, ADSL, CYREN, FOXM1, DNTTIP2, CHEK2, ATRAID, ZWINT, COQ3, DKC1, RPL36AL, CDC6, THYN1, MAK16, PGAM4, HOXA10, ANAPC5, RSAD1, PARP1, SRMS, MRPL15, DSN1, TROAP, ENTR1,
MCM5, HNRNPA2B1, TRIP6, SLC25A46, MCM4, NUP54, POP5, SNX5, RSU1, SLC39A4, SACS, TGFBR2, SLC2A4RG, MRPS35, CD58, MCM10, NPR2, TSPAN4, RBMX, UNG, MAPK13, CRYZ, IPO4, CS, CCNG1,
NELFCD, MKI67, GGH, AIMP2, ATP5MC1, LYPLA1, UXT, TSPAN6, RESF1, NNT, MRPS18B, YKT6, LRPPRC, PHF2, FKTN, TCTN1, BCS1L, MRPS17, LIPT1, PSMB8, RBBP4, ZWILCH, ZNF83, ANKRD17, NME1,
TTC19, DONSON, SPG21, CUTC, ZNF783, MGST2, RBM23, ADH5, SSRP1, NDUFB6, RXYLT1, ATP5MF, SUMO4, IFRD2, TMEM38B, POLR3K, DERA, NMD3, APRT, THOC7, CAPRIN1, HMGN2, EIF4A3, COASY, MTPAP,
CDCA8, CRTAP, ABHD10, ITGAE, EVL, PRMT3, SEPTIN9, DDX50, KRCC1, NOAZFP, NUP43, NIT2, SNRPD2, PCCB, TMED2, TFB2M, BRIX1, PIGP, HSD17B11, TCFL5, SLC27A5, RIOX2, CCT6A, IMMT, FXN,
GPN3, IPO7, HNRNPD, SAC3D1, ANP32A, SDHD, CHEK1, DLAT, GTF2E2, RPL26L1, PUF60, RLIG1, UBE2G2, RRS1, PRMT5, CKLF-CMTM1, ZNF106, SET, METTL3, IPO5, FBXL4, EIF2B1, MRPL39, UBE3C, NT5C,
TOMM22, CIRBP, INTS3, CSTF1, GPS1, EIF3B, MORC3, MICU2, CDT1, CEP83, GTF3A, NUP42, EXOSC9, TOMM6, NDUFB1, INTS13, ZNF146, PPP2R3C, MAT2A, AXIN1, ZNHIT3, HNRNPR, ZNF692, LSM3, LTA4H,
PLP1, TFDP1, MAT2B, SLC5A6, ATP5PO, DEK, DDX46, SLC30A9, NPM1, GPD1L, PIMREG, DPM3, DNAJC9, CPOX, HMG20A, NPC2, SRSF6, GNL3, TMED10, PRMT1, PALB2, TMEM267, CCT4, MCRS1, LCMT2,
RAD51C, ANP32E, TRIM28, MLST8, SLC35A5, CDK2, DCLRE1A, RPP25, RFC5, INTS14, DCXR, SNRPG, GRSF1, TP53RK, SLC35F2, MDC1, DDX1, GYS1, NUDT1, EEF1E1, DHX15, ZFYVE21, BACE2, RUVBL2, PLSCR1,
PXMP2, CGREF1, CREG1, CKS1B, TMEM243, HMGN1, COMMD8, CAND1, UBP1, LSM7, RPP38, AIMP1, PARP4, PDHB, NETO2, PDCD2, SF3B3, ATP5ME, GTF2H5, TFB1M, ATP5F1A, DDX39A, ATP5IF1, NDUFB2, NUP93,
ELP4, GNAQ, ACY1, GALNT12, AHCY, DPYD, AGPAT5, GEMIN6, CENPN, DCTD, NOP56, HEATR1, NCAPD3, SECISBP2, MDH2, ATAD2, HNRNPDL, KIFBP, POLG2, NDC80, ZNF22, CNPY2, SLC25A10, ICAM3, EIF3E,
CHAF1B, APEH, GNB2, PRDX4, SPC25, CAPZA2, BTN3A2, H2AZ1, ENDOG, GRPEL1, TBP, SNRNP25, PCF11, CCP110, CRLF3, PEBP1, CLK4, BRD3, TUBG1, GATD3, MMS19, HEATR3, METRN, EXO1, GART,
PIGF, SEPHS1, SPTLC1, MGA, PTMA, TK1, ELAVL1, ANAPC15, ERH, CCNI, TMEM126B, HMGB3, MRPL35, LACTB2, TIMM23, ZMYND11, SELENOT, UBE2S, RYK, BCLAF1, PIK3R4, LRBA, POLR2M, GPSM2, EIF4B,
PLK4, THEM6, POLR2F, TMEM230, MOCS2, KPNA2, FASN, SELL, POLD1, SIVA1, ZC3H4, NUDT15, EIF4EBP1, NHERF1, DUS4L, ARPC1B, UCKL1, TRMT61B, AASDHPPT, SMARCD2, MED4, GADD45GIP1, ZNF274, METTL18, SEC23A,
TRMT11, LETMD1, RAB27A, DENR, UBA3, DEAF1, REV3L, KIF20B, PRR7, ATP5PD, LAMTOR2, VPS28, POLR1A, ACP6, FLOT2, PAICS, TOMM20, MED21, CCNB1IP1, IFITM1, FAM111A, INSIG1, TMEM187, CCDC51, NDUFA3,
ST6GALNAC2, ICMT, SKA1, SKIC8, COQ8A, MLEC, MSH2, RBM28, MRPL46, NCAPG, TMEM33, ASH2L, CKAP5, PFAS, SMYD2, SRP9, GTSE1, MRS2, CTR9, PCDHB11, MTERF3, ALG5, CSTF3, GNPDA1, ESRP1,
PURA, EPRS1, KAT7, ARL10, NOC3L, UBA2, HSPD1, THG1L, SUMF2, SSR1, HNRNPAB, BTBD1, TIMM8B, SCYL3, SNRPB, UROS, EPHB2, TIA1, FANCF, TMEM106C, HNRNPM, NEDD8, PDS5A, BOP1, GUF1,
SEH1L, PRPF39, CEP43, VANGL1, TAF12, DNAAF5, UNC119B, PRPS2, WDR3, GIN1, MYCBP, ZBTB24, HSPA14, SLC41A3, ARMC1, PRELID3B, HNRNPA3, TRIM9, TUBGCP3, BUD23, RAB33B, CZIB, PEX2, ENOPH1, ARL6IP4,
PLGRKT, CPAP, DBR1, TRIAP1, RPRD1A, POMK, CTNNAL1, NXT1, UQCRC2, CUEDC2, EXOC5, TM2D3, TIMM13, SOCS5, ARPC5, PPIP5K2, KIF18A, TPGS1, RBM14-RBM4, PIK3R1, STARD13, SHCBP1, RFXAP, ERI2, PRG2,
UBE2N, INPP5F, FRAT2, CBR1, MYBL2, PALS1, BRCA1, TM7SF3, BICD2, RHOA, REPIN1, ASAH1, AMZ2, PPRC1, HSD17B8, CDC23, KANSL2, S100A6, MRTO4, SMARCC1, WDR82, HNRNPK, KRR1, TTI1, CLASP2,
AFG3L2, ADO, ETFB, RRM2, NIF3L1, MED28, PDIA5, ERLIN1, ADISSP, NUTF2, USPL1, COPZ1, MYO5C, CERS1, EGR1, KANSL1, NSMCE4A, PRKCB, MRPL19, CLNS1A, NAT9, LGALS3BP, AP5M1, ORC5, CPVL,
ATP5F1C, KDM1A, MAP3K6, SLC29A2, ALG8, PARPBP, DAG1, FBXW2, EHBP1, GSTK1, TYR, COG7, ZNF189, AIFM1, FBL, ARHGAP15, NDUFAF4, XYLT2, KIAA0586, PRPF8, CASQ2, ICE2, RPP30, TKT, NEK4,
SNX17, ARGLU1, TCOF1, C1GALT1C1, KIF18B, DCPS, BLM, MDH1, GALNT11, MLH1, FAM3C, QTRT2, BARD1, HOOK1, HIRIP3, GTF2I, SNRNP40, PTPN12, ZBTB25, NLE1, SRSF10, NT5DC2, RIDA, SLC25A11, OARD1,
SINHCAF, DPM2, EML4, UQCRC1, ZNF518A, CASP8AP2, ANXA2, MTA2, FIRRM, GLUL, PSPH, TOMM70, DDTL, LAPTM4B, NTHL1, TCTA, TAF9B, CENPM, VDAC3, CLN6, RNF130, PRP4K, GMFB, PRKAG1, DCTN4,
SLC25A2, NFIL3, EIF3D, NAE1, TEFM, SPRY2, NOP14, RARRES1, CNOT8, PMPCA, XRCC5, SPG11, ECI2, LRRC20, P2RY2, PCYOX1L, COQ6, ASDURF, ZZZ3, HDAC1, SUB1, GSTA4, RAD23B, LAMC1, CPSF6,
TOP2B, LBHD1, TMEM106B, LXN, CEBPZ, PPIH, CABIN1, NELFB, SCGB1D1, CHPT1, PON2, TPCN1, LOC124908558, PNPO, PMF1-BGLAP, ATP5MJ, MIS12, SYNCRIP, NLRP2B, MRPS22, RRP1B, QDPR, POLR2K, GAR1, CTPS1,
ARF5, MFF, WDR6, CCT7, PLEKHJ1, RCC1L, FUS, MRPS27, SRRM1, DNA2, ECHS1, TSPAN14, ZNF32, EVI2B, FBXL5, RPL35, TUBB, BUB3, MSH5, RPL36, SLPI, SCRIB, MTREX, RHOT1, NEK9,
LOC107986346, PNN, NCAPD2, PSMA4, DNMT3B, LOC128966570, TNS2, SPAG5, AP1S1, RPRD2, MSMO1, SLC26A2, ANKRD10, MYZAP, SERPINA2, COPS6, GCA, POLE, SORD, DNMT1, SNRPA1, ECT2, TUBGCP4, ACTR6, R3HDM2
